Organism: Homo sapiens
Source: Enrichr library LINCS L1000 Chem Pert Consensus Sigs
Set type: genes differentially expressed after treatment with a drug or compound
Resource: https://maayanlab.cloud/sigcom-lincs/#/Download

Up-regulated or higher (239):
STOM, SERPINB7, PPBP, ALDH1A3, AOX1, CDC42, EMP3, RPS26, SSR3, IGFBP3, DCP1A, MTF2, PCDH9, KHDC4, LMNB1, TFRC, GPRC5A, CCNL2, SRRM2, F3, PRAME, SINHCAF, CXCL2, IL11, EMP1,
CXCL3, FBN2, GLUL, SNAI2, LMO2, CCNL1, TIPARP, ID4, ITPRID2, GOLGA8A, CDK5R1, FKBP14, FN1, SFRP4, PDGFD, RSRC2, PHACTR4, ADGRA3, SERPINA3, COL11A1, HMGCS1, LAMP5, PEG3, RARRES1, INHBA,
AGTR1, KLF6, TPM4, CDK6, SFRP1, PER2, MCOLN1, MMP3, ANKRD28, SLC5A6, PPP1R15A, SLC16A1, F2R, CYBRD1, NFKBIB, COL4A5, LXN, PRDX1, CDK17, HNRNPA0, TCERG1, RCN1, THBS1, YWHAE, TLK2,
RNF43, IFITM1, GSTM3, CLEC11A, FST, RLF, PIEZO1, MAFF, SLC39A6, IL6ST, FAP, TAGLN, BRD2, NFKBIA, RRP12, IFITM2, SFXN1, PRKAR2B, MCL1, SERPINF1, RGS5, PLK2, ID1, PDIA3, HAUS2,
SLC4A4, PDPN, GLIPR1, SDC2, CLIC5, AMD1, EDN3, TM9SF3, NUP58, C1S, GADD45B, ATP1B1, BAX, ZNF551, OLFM4, MYB, TAF15, GREB1, DDX21, KLF7, TMED9, DLST, ADAMTS1, SLC39A8, SETD2,
SOX17, COL18A1, RERE, TPM2, CASP2, INPP4B, PPM1B, HIC2, PNISR, ERAP2, COL4A2, CTNNB1, SCD5, LMO4, NBPF10, TMEM158, OXA1L, LAMB2, EOGT, KLF10, CXCL8, GZMB, DYNLT3, ZFP36L2, DUSP1,
TSPAN4, AKAP12, HIPK1, ZNF516, SACS, XYLT1, ABCG2, EREG, JUN, UBE2E1, CCN2, FOSB, CDKN1A, ZMYM2, RNF144A, SLC47A1, PLIN3, AKAP8L, PER1, HNRNPK, EIF5A, ZNF430, F2RL1, PELI2, TENT5A,
SAT1, ANXA1, APOLD1, ETS2, ZNF264, FKBP11, LTBP1, F13A1, RASSF1, ESR1, VCAN, LEPROT, CTSZ, SREK1, ZNF721, SOX4, AREG, SERPING1, GPX7, MSL1, PTBP2, ELF1, ZNF532, NCK2, AKIRIN1,
MEIS1, PF4, THBS2, PRMT1, NPIPB3, COL10A1, NOTCH3, PLAU, ELK3, TNFAIP3, SERPINB2, SRSF10, PSME4, IGF2BP3, UBR5, SLC12A2, KAT6A, FASTKD5, PTP4A1, HOMER3, PGC, PSTPIP2, CXCL1, IER3, CXCL5,
PLAUR, TMEM230, CST3, ATP2B1, MRPL42, CCN1, MFAP5, MYO1B, FUBP1, RBP1, DMXL2, TAP2, FBXO11, CSGALNACT1

Down-regulated or lower (244):
ABCA3, ABCB6, ABCG1, ADGRG2, AGGF1, AHNAK2, AKR1B10, AKR1C1, AKR1C2, AKR1C3, ALOX5, AMDHD2, ANKMY2, ANXA4, ASF1A, ASMTL, ATMIN, ATP11B, ATP6V1D, ATP6V1E1, AZGP1, B4GAT1, BDH1, BIN1, BIN2,
BLNK, BNIP3, BZW2, C1QL1, C2CD5, CA12, CACNA1A, CANT1, CBR1, CBR3, CCDC86, CCL17, CD1C, CD200, CD40, CDC42EP3, CEACAM5, CEACAM6, CEBPA, CH25H, CHAC1, CHEK2, CHI3L1, CHMP7, CHRDL1,
CHST15, CKB, COA3, COBLL1, COG2, COTL1, CREB3L1, CRELD2, CRISP3, CRNKL1, CRYAB, CRYBG1, CRYM, CSTF2T, CTNND1, CTSE, CX3CR1, CXCL13, CYB5A, CYFIP2, CYP3A5, CYP4B1, DAB2, DBI, DCTN3,
DEFB1, DIPK1A, DNAJA1, DNAJA3, DNAJB1, DNAJB2, DNASE1L3, DPYSL2, DRG1, DYSF, EFR3A, EIF5, ELP1, ENOPH1, EPHX2, FABP3, FABP4, FAM162A, FCGBP, FXYD2, G0S2, G6PD, GALNT12, GIMAP4, GLS2,
GNAS, GOLGA5, GPX3, HMG20B, HMGCR, HMGCS2, HMOX1, HPCAL1, HPGD, HPN, HSPA1A, HSPA6, HSPA8, HSPH1, ICAM3, IDH1, IFI16, IFI44L, IFT27, IGFBP5, IMPA2, ITGB2, ITM2A, JCHAIN, KCNS3,
KCTD12, KRT1, KRT15, LAP3, LCP1, LIMCH1, LIPA, LPCAT1, LPL, MAGED1, MAGEH1, MGAT2, MPC1, MREG, MRPL49, MSRB1, MTRR, MX1, NAGK, NFATC3, NKX3-1, NMRK1, NOL3, NPR1, NQO2,
NSDHL, NXN, ORC3, PAAF1, PARP12, PCNA, PDE4A, PDGFA, PEG10, PFKP, PGF, PGK1, PIN1, PLAAT3, PLBD1, PLCB3, PLEKHM1, PLK1, PMM2, PNMA2, POP4, POU2AF1, PPFIBP2, PPL, PRR13,
PSCA, PTGER4, PTP4A3, PTPRN2, PVALB, RAB29, RAP2A, RETREG1, RGS3, RNASE6, RNF128, RNF4, ROGDI, RPP38, RPP40, RPS4Y1, RTN1, SCGN, SEL1L, SERPINA6, SFTPA2, SFTPB, SGCE, SH3TC1, SHB,
SIX2, SLBP, SLC12A7, SLC25A46, SLC27A3, SLC37A4, SLC38A1, SLC7A7, SMCO4, SOCS1, SPIB, SPINK1, SRD5A1, ST6GAL1, STAP1, SULT1C2, SYNM, SYT17, TACC2, TBC1D16, TBXA2R, TESK1, THAP11, THYN1, TMEM97,
TOX3, TPST2, TRAPPC4, TRIM29, TSPAN12, TSPAN13, TUBA4A, TXNDC9, UBQLN2, UCP2, UFSP2, USP18, VCAM1, VIPAS39, VOPP1, ZNF185, ZNF32, ZNF395, ZW10

Set: Bisacodyl
